Organism: Homo sapiens
Source: Enrichr library Proteomics Drug Atlas 2023
Set type: proteins whose abundance changes after treatment with a compound
Resource: https://www.nature.com/articles/s41587-022-01539-0

Up-regulated or higher (146):
TNKS2, PIP, DCTN2, NRF1, COPS4, ARHGAP39, TXN2, TNS1, ZNF280B, D2HGDH, LACTB2, SRR, METAP1D, CASTOR2, LAMA3, RPLP1, ZNF623, TLE5, ERBB3, IQGAP2, COQ9, PUDP, KIFC3, COMMD8, EPDR1,
ATP6V0D1, SELENOI, USP19, NAXE, HM13, RPE, MYL6, COMMD9, TNFAIP1, PPP3R1, USP42, ECI1, ZNF185, RPSA, CCDC90B, ODC1, YBX3, PEX19, N4BP3, SUOX, TXNL4B, COPE, CSTF2, KIAA0232, MTX2,
PMF1, ACAA2, TIMM9, CSNK1G1, CCDC88A, LYPLA1, PSMG4, AHI1, TCEA2, ZNF385B, DNPEP, BANF1, GINS3, RHOB, MAF1, FZD3, TRMT112, DDT, NUTF2, ZNF587B, ST3GAL4, MMADHC, NAAA, TBC1D13, RAB5B,
SERF2, PNN, UCHL5, UBQLN2, COPZ1, EIF3K, CDC37L1, PEX5, UBQLN1, HECA, ALG13, BAIAP2, RNF220, DMWD, CHCHD4, PDP2, BRK1, PET117, AXIN2, RAB6D, JAG2, LEPROTL1, PLAAT3, DDTL, UBE2G2,
GMIP, GPN3, HAUS4, MIIP, NDRG2, SH3BP5L, MDK, TCP11L1, POLR2I, RTN2, AZGP1, SMPD2, NFU1, ELOB, NPHP3, LYPLA2, FRS2, CACNA2D2, CBX3, HEMK2, HBA1, HAUS1, CACUL1, PGLS, PEX7,
ZNF706, MDM4, CAPNS1, CETN1, SGO2, HNRNPH1, HAUS7, TNNC2, FBN3, ANTXR1, DOHH, ETV6, PAFAH1B3, P3H2, WBP4, NUP62, KCNN4, PGRMC1, AMDHD1, TIGD2, MAZ

Down-regulated or lower (143):
- ABTB1 (ankyrin repeat and BTB domain containing 1)
- ACOT13 (acyl-CoA thioesterase 13)
- ADCY10 (adenylate cyclase 10)
- ADGRF1 (adhesion G protein-coupled receptor F1)
- AFAP1L1 (actin filament associated protein 1 like 1)
- AKT1S1 (AKT1 substrate 1)
- ANKH (ANKH inorganic pyrophosphate transport regulator)
- ANP32A (acidic nuclear phosphoprotein 32 family member A)
- AP1S1 (adaptor related protein complex 1 subunit sigma 1)
- ARHGAP23 (Rho GTPase activating protein 23)
- ARHGEF3 (Rho guanine nucleotide exchange factor 3)
- ARHGEF4 (Rho guanine nucleotide exchange factor 4)
- ARSB (arylsulfatase B)
- ARSK (arylsulfatase family member K)
- BAZ2B (bromodomain adjacent to zinc finger domain 2B)
- BCORL1 (BCL6 corepressor like 1)
- BOLA1 (bolA family member 1)
- BRF2 (BRF2 general transcription factor IIIB subunit)
- CALU (calumenin)
- CBR3 (carbonyl reductase 3)
- CCN1 (cellular communication network factor 1)
- CD2BP2 (CD2 cytoplasmic tail binding protein 2)
- CDC42EP3 (CDC42 effector protein 3)
- CEP112 (centrosomal protein 112)
- CFAP410 (cilia and flagella associated protein 410)
- CFAP58 (cilia and flagella associated protein 58)
- CHKB (choline kinase beta)
- CIC (capicua transcriptional repressor)
- CKS1B (CDC28 protein kinase regulatory subunit 1B)
- CLDN7 (claudin 7)
- CMC2 (C-X9-C motif containing 2)
- CRPPA (CDP-L-ribitol pyrophosphorylase A)
- CTPS1 (CTP synthase 1)
- CTSC (cathepsin C)
- DENND5A (DENN domain containing 5A)
- DERL1 (derlin 1)
- DGCR2 (DiGeorge syndrome critical region gene 2)
- DHRS2 (dehydrogenase/reductase 2)
- DHRSX (dehydrogenase/reductase X-linked)
- DKK1 (dickkopf Wnt signaling pathway inhibitor 1)
- DUSP5 (dual specificity phosphatase 5)
- ELK3 (ETS transcription factor ELK3)
- ENO1 (enolase 1)
- EPHX4 (epoxide hydrolase 4)
- ETV5 (ETS variant transcription factor 5)
- FAM110C (family with sequence similarity 110 member C)
- FAM241A (family with sequence similarity 241 member A)
- FBXL14 (F-box and leucine rich repeat protein 14)
- FBXL15 (F-box and leucine rich repeat protein 15)
- FEM1C (fem-1 homolog C)
- FKBP1A (FKBP prolyl isomerase 1A)
- FLNB (filamin B)
- FTH1 (ferritin heavy chain 1)
- FTL (ferritin light chain)
- GFOD1 (Gfo/Idh/MocA-like oxidoreductase domain containing 1)
- GPATCH2L (G-patch domain containing 2 like)
- GPRC5C (G protein-coupled receptor class C group 5 member C)
- GRAMD4 (GRAM domain containing 4)
- HAUS8 (HAUS augmin like complex subunit 8)
- HFE (homeostatic iron regulator)
- HHEX (hematopoietically expressed homeobox)
- HSPB1 (heat shock protein family B (small) member 1)
- HSPE1 (heat shock protein family E (Hsp10) member 1)
- INO80B (INO80 complex subunit B)
- ITM2C (integral membrane protein 2C)
- JAK3 (Janus kinase 3)
- KDELR1 (KDEL endoplasmic reticulum protein retention receptor 1)
- KLHL27 (kelch like family member 27)
- LAMA1 (laminin subunit alpha 1)
- LSM11 (LSM11, U7 small nuclear RNA associated)
- LTBP4 (latent transforming growth factor beta binding protein 4)
- MBOAT1 (membrane bound glycerophospholipid O-acyltransferase 1)
- MED22 (mediator complex subunit 22)
- MPDU1 (mannose-P-dolichol utilization defect 1)
- MVB12B (multivesicular body subunit 12B)
- NDUFB6 (NADH:ubiquinone oxidoreductase subunit B6)
- NDUFB9 (NADH:ubiquinone oxidoreductase subunit B9)
- NDUFS6 (NADH:ubiquinone oxidoreductase subunit S6)
- NEBL (nebulette)
- NFIC (nuclear factor I C)
- NIPA1 (NIPA magnesium transporter 1)
- OTUD7A (OTU deubiquitinase 7A)
- PBLD (phenazine biosynthesis like protein domain containing)
- PCSK9 (proprotein convertase subtilisin/kexin type 9)
- PHF1 (PHD finger protein 1)
- PHLDB3 (pleckstrin homology like domain family B member 3)
- PIP4P2 (phosphatidylinositol-4,5-bisphosphate 4-phosphatase 2)
- PYGO2 (pygopus family PHD finger 2)
- RAB20 (RAB20, member RAS oncogene family)
- RAD51D (RAD51 paralog D)
- RAD54L (RAD54 like)
- RAMAC (RNA guanine-7 methyltransferase activating subunit)
- RANBP17 (RAN binding protein 17)
- RCN1 (reticulocalbin 1)
- RETREG2 (reticulophagy regulator family member 2)
- RGN (regucalcin)
- RNF126 (ring finger protein 126)
- RWDD1 (RWD domain containing 1)
- SEC22A (SEC22 homolog A, vesicle trafficking protein)
- SELENOK (selenoprotein K)
- SEMA3C (semaphorin 3C)
- SERPINE1 (serpin family E member 1)
- SH2B3 (SH2B adaptor protein 3)
- SH3BGRL2 (SH3 domain binding glutamate rich protein like 2)
- SIGIRR (single Ig and TIR domain containing)
- SIRT7 (sirtuin 7)
- SLC20A1 (solute carrier family 20 member 1)
- SLC35B1 (solute carrier family 35 member B1)
- SLC7A5 (solute carrier family 7 member 5)
- SMIM19 (small integral membrane protein 19)
- SNRPC (small nuclear ribonucleoprotein polypeptide C)
- SOS2 (SOS Ras/Rho guanine nucleotide exchange factor 2)
- SP140L (SP140 like nuclear body protein)
- SYTL1 (synaptotagmin like 1)
- TANC2 (tetratricopeptide repeat, ankyrin repeat and coiled-coil containing 2)
- TAPT1 (transmembrane anterior posterior transformation 1)
- TAX1BP3 (Tax1 binding protein 3)
- TEC (tec protein tyrosine kinase)
- TFAP4 (transcription factor AP-4)
- TIGD5 (tigger transposable element derived 5)
- TIPIN (TIMELESS interacting protein)
- TMEM135 (transmembrane protein 135)
- TMEM184B (transmembrane protein 184B)
- TMEM222 (transmembrane protein 222)
- TPBG (trophoblast glycoprotein)
- TPM1 (tropomyosin 1)
- TPM3 (tropomyosin 3)
- TPM4 (tropomyosin 4)
- TTLL4 (tubulin tyrosine ligase like 4)
- UBAP2 (ubiquitin associated protein 2)
- VGF (VGF nerve growth factor inducible)
- VPS26C (VPS26 endosomal protein sorting factor C)
- ZBTB45 (zinc finger and BTB domain containing 45)
- ZBTB47 (zinc finger and BTB domain containing 47)
- ZC4H2 (zinc finger C4H2-type containing)
- ZDHHC23 (zDHHC palmitoyltransferase 23)
- ZMAT3 (zinc finger matrin-type 3)
- ZMIZ2 (zinc finger MIZ-type containing 2)
- ZNF428 (zinc finger protein 428)
- ZNF503 (zinc finger protein 503)
- ZNF627 (zinc finger protein 627)
- ZNF675 (zinc finger protein 675)
- ZNF777 (zinc finger protein 777)

Gene list: CHCA
